# CPC007 HT29 24H-mls-0075347.0001-10.0

Organism: Homo sapiens
Source: Enrichr library LINCS L1000 Chem Pert
Set type: genes differentially expressed after treatment with a drug or compound
Resource: https://clue.io/

Up-regulated or higher (50):
SNTB2 IFT81 MIF PGRMC1 ATP9A L1CAM HTT ZSWIM1 LAMB4 FPGS DEXI CACNB1 PUM2 DTNA CHD7 CEP97 SPICE1 BDH2 GGCX AMDHD2 CTNNA1 HAVCR1 MAP3K12 DPY19L2P2 ITCH
ANAPC5 ZSCAN32 OGT ZSCAN2 MST1R PRDX6 GPD2 ATP6V1D SEC61A2 TRAM2 F3 ZSCAN5A EP300 GRWD1 PRB1 SNAP25 SLC26A1 DNAJC4 EHMT1 ATP2A3 TMT1A CDC42 ADARB1 CASP10 KCND3

Down-regulated or lower (31):
ACOX3, ALDH4A1, APOC4, ARFGAP1, ARHGAP11A, ASB4, ASPH, ATP6V0C, BEX4, CCR3, CD164, CHERP, DAG1, DCTN5, DGKE, DNAH3, EPB41L1, FBLN2, GNAS, H3C11, HDGFL3, KLHL22, LIMCH1, MYO1F, POLR1HASP,
ZNF839, ZNF84, ZNRF4, ZP2, ZPBP, ZZEF1
